CB-42-EI79_10uM
Homo sapiens, Harmonizome dataset NIBR DRUG-seq U2OS MoA Box Gene Expression Profiles

Dose=10uM, Fludarabine Phosphate, Purine Antagonists targeting DCK, POLA1, RRM1 (Novartis, 30751)

Link: https://pubchem.ncbi.nlm.nih.gov/compound/30751
Set type: drug perturbation
Association: gene-drug perturbation associations by differential expression of gene following drug perturbation
Measurement: gene expression by RNA-seq

Increased expression (13):
- KRTAP2-3 (keratin associated protein 2-3)
- KRT17 (keratin 17)
- NECTIN4 (nectin cell adhesion molecule 4)
- CRYAB (crystallin alpha B)
- PHLDA2 (pleckstrin homology like domain family A member 2)
- GDF15 (growth differentiation factor 15)
- TIMM8B (translocase of inner mitochondrial membrane 8 homolog B)
- TIMP1 (TIMP metallopeptidase inhibitor 1)
- S100A2 (S100 calcium binding protein A2)
- BLVRB (biliverdin reductase B)
- TMEM190 (transmembrane protein 190)
- RPL34 (ribosomal protein L34)
- TUBB2A (tubulin beta 2A class IIa)

Decreased expression (36):
- DHRS2 (dehydrogenase/reductase 2)
- PIF1 (PIF1 5'-to-3' DNA helicase)
- CDC20 (cell division cycle 20)
- AURKA (aurora kinase A)
- SNX5 (sorting nexin 5)
- HMGB2 (high mobility group box 2)
- KRT10 (keratin 10)
- CDKN3 (cyclin dependent kinase inhibitor 3)
- TPM1 (tropomyosin 1)
- CYTH3 (cytohesin 3)
- CDCA8 (cell division cycle associated 8)
- L1CAM (L1 cell adhesion molecule)
- MCM3 (minichromosome maintenance complex component 3)
- HNRNPR (heterogeneous nuclear ribonucleoprotein R)
- WASHC5 (WASH complex subunit 5)
- HSP90AB1 (heat shock protein 90 alpha family class B member 1)
- KIF2C (kinesin family member 2C)
- HCFC1 (host cell factor C1)
- INO80 (INO80 complex ATPase subunit)
- ARHGAP11A (Rho GTPase activating protein 11A)
- HNRNPK (heterogeneous nuclear ribonucleoprotein K)
- KIF5B (kinesin family member 5B)
- XPO1 (exportin 1)
- KDM1A (lysine demethylase 1A)
- KIF20A (kinesin family member 20A)
- PSRC1 (proline and serine rich coiled-coil 1)
- PTTG1 (PTTG1 regulator of sister chromatid separation, securin)
- NRF1 (nuclear respiratory factor 1)
- ZNF211 (zinc finger protein 211)
- REV1 (REV1 DNA directed polymerase)
- SRSF2 (serine and arginine rich splicing factor 2)
- HNRNPC (heterogeneous nuclear ribonucleoprotein C)
- PCBP1 (poly(rC) binding protein 1)
- CDCA3 (cell division cycle associated 3)
- BIRC5 (baculoviral IAP repeat containing 5)
- PLK1 (polo like kinase 1)
